BRD-K84895041_BMY 45778_HA1E_24.0_h_10.0_um
Homo sapiens, Harmonizome dataset LINCS L1000 CMAP Signatures of Differentially Expressed Genes for Small Molecules

Set type: small molecule perturbation
Association: gene-small molecule associations by differential expression of gene following small molecule perturbation
Measurement: gene expression by L1000 assay

Increased expression (82):
- 1060P11.3
- ABCB6 (ATP binding cassette subfamily B member 6 (LAN blood group))
- ABCG2 (ATP binding cassette subfamily G member 2 (JR blood group))
- ABHD4 (abhydrolase domain containing 4, N-acyl phospholipase B)
- ADIRF (adipogenesis regulatory factor)
- AKR1C1 (aldo-keto reductase family 1 member C1)
- AKR1C3 (aldo-keto reductase family 1 member C3)
- ALDH1A1 (aldehyde dehydrogenase 1 family member A1)
- ALDH3A1 (aldehyde dehydrogenase 3 family member A1)
- BCAP31 (B cell receptor associated protein 31)
- BLVRB (biliverdin reductase B)
- C1QB (complement C1q B chain)
- CA2 (carbonic anhydrase 2)
- CCL18 (C-C motif chemokine ligand 18)
- CD163 (CD163 molecule)
- CD24 (CD24 molecule)
- CD9 (CD9 molecule)
- CEBPB (CCAAT enhancer binding protein beta)
- CLDN3 (claudin 3)
- CLU (clusterin)
- COCH (cochlin)
- COX7A1 (cytochrome c oxidase subunit 7A1)
- CRABP1 (cellular retinoic acid binding protein 1)
- CRABP2 (cellular retinoic acid binding protein 2)
- CTSD (cathepsin D)
- CYP1B1 (cytochrome P450 family 1 subfamily B member 1)
- DCLK1 (doublecortin like kinase 1)
- DHRS7 (dehydrogenase/reductase 7)
- DNAJA3 (DnaJ heat shock protein family (Hsp40) member A3)
- DNM1 (dynamin 1)
- DUSP4 (dual specificity phosphatase 4)
- EMX2 (empty spiracles homeobox 2)
- EPHX1 (epoxide hydrolase 1)
- FCGBP (Fc gamma binding protein)
- FGF13 (fibroblast growth factor 13)
- FGFR2 (fibroblast growth factor receptor 2)
- GABARAPL1 (GABA type A receptor associated protein like 1)
- GABRE (gamma-aminobutyric acid type A receptor subunit epsilon)
- GCLM (glutamate-cysteine ligase modifier subunit)
- GLRX (glutaredoxin)
- GULP1 (GULP PTB domain containing engulfment adaptor 1)
- HMOX1 (heme oxygenase 1)
- HSPA1A (heat shock protein family A (Hsp70) member 1A)
- HSPB8 (heat shock protein family B (small) member 8)
- IGF2R (insulin like growth factor 2 receptor)
- IGFBP6 (insulin like growth factor binding protein 6)
- KCNJ2 (potassium inwardly rectifying channel subfamily J member 2)
- KCNS3 (potassium voltage-gated channel modifier subfamily S member 3)
- LAMP2 (lysosome associated membrane protein 2)
- LGALS8 (galectin 8)
- MALL (mal, T cell differentiation protein like)
- ME1 (malic enzyme 1)
- MLLT11 (MLLT11 transcription factor 7 cofactor)
- NEFL (neurofilament light chain)
- NPC1 (NPC intracellular cholesterol transporter 1)
- NQO1 (NAD(P)H quinone dehydrogenase 1)
- NQO2 (N-ribosyldihydronicotinamide:quinone dehydrogenase 2)
- NRN1 (neuritin 1)
- NTS (neurotensin)
- PGRMC1 (progesterone receptor membrane component 1)
- PIR (pirin)
- PLAAT3 (phospholipase A and acyltransferase 3)
- PNMA8A (PNMA family member 8A)
- REG1A (regenerating family member 1 alpha)
- RNF13 (ring finger protein 13)
- RTN1 (reticulon 1)
- SCPEP1 (serine carboxypeptidase 1)
- SLC7A11 (solute carrier family 7 member 11)
- SPP1 (secreted phosphoprotein 1)
- SQSTM1 (sequestosome 1)
- SULT1A1 (sulfotransferase family 1A member 1)
- TCEAL2 (transcription elongation factor A like 2)
- TFAP2A (transcription factor AP-2 alpha)
- TMSB15A (thymosin beta 15A)
- TNFRSF1A (TNF receptor superfamily member 1A)
- TPD52L1 (TPD52 like 1)
- TSPYL5 (TSPY like 5)
- UCHL1 (ubiquitin C-terminal hydrolase L1)
- UFD1 (ubiquitin recognition factor in ER associated degradation 1)
- VAMP1 (vesicle associated membrane protein 1)
- WFS1 (wolframin ER transmembrane glycoprotein)
- WT1 (WT1 transcription factor)

Decreased expression (63):
- CCL2 (C-C motif chemokine ligand 2)
- SLC26A2 (solute carrier family 26 member 2)
- EPHA3 (EPH receptor A3)
- MARCKSL1 (MARCKS like 1)
- ENPP2 (ectonucleotide pyrophosphatase/phosphodiesterase 2)
- ZMYND11 (zinc finger MYND-type containing 11)
- EDN1 (endothelin 1)
- ZMIZ1 (zinc finger MIZ-type containing 1)
- RCAN1 (regulator of calcineurin 1)
- TGFBR2 (transforming growth factor beta receptor 2)
- THBS1 (thrombospondin 1)
- SDC2 (syndecan 2)
- HOOK2 (hook microtubule tethering protein 2)
- ACSL3 (acyl-CoA synthetase long chain family member 3)
- CCN2 (cellular communication network factor 2)
- IGKV1-5 (immunoglobulin kappa variable 1-5)
- TFRC (transferrin receptor)
- IGHD (immunoglobulin heavy constant delta)
- H2BC12 (H2B clustered histone 12)
- IGFBP3 (insulin like growth factor binding protein 3)
- ID4 (inhibitor of DNA binding 4)
- INSIG1 (insulin induced gene 1)
- MARCKS (myristoylated alanine rich protein kinase C substrate)
- LDLR (low density lipoprotein receptor)
- IGF1 (insulin like growth factor 1)
- SPAG4 (sperm associated antigen 4)
- SOX4 (SRY-box transcription factor 4)
- PTER (phosphotriesterase related)
- CELF2 (CUGBP Elav-like family member 2)
- MX1 (MX dynamin like GTPase 1)
- SHROOM2 (shroom family member 2)
- DLC1 (DLC1 Rho GTPase activating protein)
- GTPBP8 (GTP binding protein 8)
- VCAN (versican)
- MX2 (MX dynamin like GTPase 2)
- FZD6 (frizzled class receptor 6)
- SERPINE1 (serpin family E member 1)
- NRIP1 (nuclear receptor interacting protein 1)
- LUM (lumican)
- RPS11 (ribosomal protein S11)
- BHLHE40 (basic helix-loop-helix family member e40)
- IGHM (immunoglobulin heavy constant mu)
- SMAD7 (SMAD family member 7)
- WEE1 (WEE1 G2 checkpoint kinase)
- PRDX4 (peroxiredoxin 4)
- SMYD2 (SET and MYND domain containing 2)
- NFKBIA (NFKB inhibitor alpha)
- SEPTIN8 (septin 8)
- CRISPLD2 (cysteine rich secretory protein LCCL domain containing 2)
- DICER1 (dicer 1, ribonuclease III)
- PAICS (phosphoribosylaminoimidazole carboxylase and phosphoribosylaminoimidazolesuccinocarboxamide synthase)
- ISG15 (ISG15 ubiquitin like modifier)
- YWHAE (tyrosine 3-monooxygenase/tryptophan 5-monooxygenase activation protein epsilon)
- UGCG (UDP-glucose ceramide glucosyltransferase)
- IFITM1 (interferon induced transmembrane protein 1)
- MYLK (myosin light chain kinase)
- NREP (neuronal regeneration related protein)
- GATA6 (GATA binding protein 6)
- TIMP3 (TIMP metallopeptidase inhibitor 3)
- TNFAIP3 (TNF alpha induced protein 3)
- OXTR (oxytocin receptor)
- DDX60 (DExD/H-box helicase 60)
- IGLJ3 (immunoglobulin lambda joining 3)
